# CPC006 MCF7 24H-BRD-K92317137-10.0

Organism: Homo sapiens
Source: Enrichr library LINCS L1000 Chem Pert
Set type: genes differentially expressed after treatment with a drug or compound
Resource: https://clue.io/

Up-regulated or higher (259):
CHEK1, FAM149B1, ERAL1, MVB12B, FLJ42627, CCDC106, ATP5F1D, KNL1, GFAP, ESD, CCL25, CTBP1, ATRAID, ECH1, CRTC3, CDHR1, DUSP22, PNMA2, CHP2, CACNG5, GHR, MPIG6B, CHD1L, TBC1D1, FOXF1,
CFH, PRMT2IP, DBH, KHDRBS3, RAC2, APOO, AKIRIN2-AS1, CLN3, ZP2, ACACA, LAP3, TANK, CRBN, ASXL2, DYNLT1, PMM2, EDDM3A, MTMR7, PPM1G, REEP5, MIA2, ARPC2, APBB2, ELAVL1, PRY,
HLA-DRB4, FAIM, PTPRC, COLGALT2, AKR1B1, MPC2, EPN3, LRRC14, DDX18, EIF5B, AKR1A1, CRAT, IGHM, AGGF1, APOA1, APEH, ASMTL, DARS1, CAPG, ASIC2, ARF6, HACL2, SPEN, ATP11B, ARHGAP19,
ADH5, HTR3A, ACTG1, BHMT, PRC1, ILK, AASS, GBX2, SIRT3, CD44, CEP85, CCR9, DCAF6, H2BC21, CHRNA9, CREB3L1, CREBL2, HNF4G, HEBP1, AMZ2, CDC42EP4, CEP68, CDH15, GTF2H3, CEP76,
TCL6, ADCYAP1, ADH6, ALDOB, CTBS, BIK, BIRC2, HEMK1, PAX4, DDX4, GLUL, PDGFRA, ZNHIT1, CPD, ADCY2, ZC3H7B, NKAPD1, KIRREL1, CAPRIN1, PSMB8, PLCE1, SLC25A13, FBL, C1QA, CACNG4,
MAP2K2, DDX31, FGF5, FERRY3, CCL19, ZZZ3, CEP72, ZNRF4, ARHGEF3, CCR2, PLS1, RHOV, GUCY1B1, CLU, ANP32A, PCCB, C2CD2L, TLCD3A, BCR, DCK, UTP14A, COL4A3, OTULINL, DPM2, AHNAK,
TKFC, ABCA4, SNHG32, CRCP, LMO4, C11ORF48, PTK2B, ABCA5, CBLL1, ASRGL1, CLDN7, ARID4A, ZWINT, ABHD2, ASB4, PCLAF, JPT2, HSD17B11, ABCA6, CCDC144A, ANKRA2, PTN, ANXA4, BRAP, ZZEF1,
HNRNPAB, GATA1, ITGB1, ARID1A, POLR1HASP, COL14A1, CENPI, NUSAP1, STIMATE, IFT122, EDEM3, ZNF839, CCDC22, CNPY2, ANKRD12, ATPAF2, DCAF10, ACAP1, EIF2B3, BAP1, CSF3R, CDC40, CAV2, ENDOU, ZRSR2,
RNMT, CAPZA2, CNTN1, KIF2C, ERLIN1, DTL, HDGFL3, DDX56, AGL, SH3BP5, EIF6, BCAN, CNTNAP2, BNC2, HRC, EPHA3, KAT7, ENSA, ARHGAP28, ACOX3, HLF, MEIS3P1, GAPDH, ATP2C1, CCND1,
GPR22, CD99, SYNGR3, DICER1, CHN2, PPAN, CETN1, KRT12, PKP3, NBR1, GPC1, CYLD, FGL1, CREB1, FOXRED2, TCP11L1, CZIB, NCR3, CD81, EP300, GRN, ZNF84, APC2, HSP90B1, ZNF93,
CDKN2D, WASHC3, MBNL2, AKT1, ATG9A, FDFT1, HSPH1, NALF1, AQP7

Down-regulated or lower (233):
GPR161, ARMC8, NRP1, CES3, FUBP1, C14orf93, DENND3, ANKRD36BP2, KCNK15, AP3B1, SHB, NPRL3, LAMP1, LRRC41, PHC1, AHCYL2, PSME2, PMS2P3, KIFBP, GRIN1, ELAVL1, CD80, MSH6, CDC16, CD4,
RAB31, NDUFS2, WIPI1, DENND1B, WASF3, DNAJC4, PIP4K2A, CAPN3, ANK1, DDX27, COL4A6, RETREG1, CALCRL, ASTN1, ANXA2P3, SULT1E1, FGF18, KLF15, CD84, ADAM5, ACOX1, CLCN3, AFF1, DHX32, ARHGDIB,
KLK8, PIP4K2B, GJB3, MARS1, CGA, RPN1, GAS7, CDK16, ACTB, CADM3, CDH18, ASB1, MAPK9, CACNA1I, COA1, ANKRD13C-DT, P4HA2, MRM1, FBRS, ASMT, CDC25A, ADGRB3, CREBBP, GK, CD1A,
NIBAN1, COX7B, ASB8, CTSE, ARHGAP32, CD7, CACNA1S, CDH8, LSM6, ZC2HC1C, CACNG1, BRD3OS, GATA3, ALDOA, F9, ARSD, BDH1, ANAPC5, TOR1A, NR2F6, DNAH17, CCL22, BBLN, CCL18, ISL1,
CCDC91, ADGRA2, DLX4, HEXA, NCK2, DPT, VIPAS39, GINS3, NENF, NET1, POP4, STAT5B, ARAP3, ATP9A, BAZ2A, PRKCI, TIMM17B, GPATCH3, DAXX, FBXO11, CD44, GNPAT, ATP2A3, APAF1, ANKRD2,
DEGS1, TAOK2, MNAT1, GPLD1, H2AC8, GFI1B, CDKL5, TRPM3, ANKHD1, BCAR3, GUCY1A2, ALG8, NRSN2, CD47, CD164, LSM14A, CXCL2, EGFR, NR2E3, SNTB2, AAMP, ACOT7, ALDH4A1, PRDX3, DIMT1,
ACKR4, ASPN, GABBR1, LSR, ERG28, PTPN21, ARL6IP4, PSME1, H2AZ1, PVR, CD86, TRAPPC6A, CAPN2, IL1R1, ZNF274, CNOT3, NRTN, TLN2, ARHGAP35, GAR1, APPBP2, CAPNS1, EBP, ADCY1, ALPK1,
CXCR1, GRK3, GNG11, GGCX, TEP1, GORASP2, CPNE3, CLEC1B, CD6, BTN3A1, HNRNPC, AASDHPPT, ANKLE2, CTNNA1, CDC14A, EID1, CLCN7, OXCT1, COX7A2, FRZB, GNB1, HROB, HNRNPL, FBXW4P1, PRDM16,
BCL6, FAM120A, NRCAM, ADK, CD3G, IFNA2, PTK2, MYL9, CMPK1, DOT1L, EI24, RETREG2, DOCK6, PRMT8, EFCAB14, CD24, CYP1A1, CTTN, CASP10, ATF7IP, CLIC4, ACTR5, CDC6, CLEC5A, ZSCAN2,
ELAVL4, FLAD1, SACK1E, GABBR2, DUSP7, LBR, DCBLD2, FLJ11292
